# sulfinpyrazone

Organism: Homo sapiens
Source: DSigDB
Evidence: expression signature from Connectivity Map microarrays

Up in HL60 cells (1):
LINC00273

Down in PC3 cells (3):
- GUSBP3 (GUSB pseudogene 3)
- GUSBP9 (GUSB pseudogene 9)
- LOC100653061

Up in PC3 cells (1):
- NPM3 (nucleophosmin/nucleoplasmin 3)
